Organism: Homo sapiens
Source: Harmonizome dataset LINCS L1000 CMAP CRISPR Knockout Consensus Signatures
Set type: gene perturbation
Association: gene-gene associations by differential expression of gene A following perturbation of gene B
Measurement: gene expression by L1000 assay

Increased expression (250):
MAP7, LTA4H, NUSAP1, RAD23B, WFDC2, ALCAM, ENO2, NRGN, CDH3, S100A8, PAK1, SLC5A6, CCNA2, BCL11A, ANP32A, SRSF1, STXBP2, GANAB, SPTSSA, PBX1, DLGAP5, OXA1L, PON3, HAUS4, DAZAP2,
APEX1, SLC15A2, SNCA, LMO3, CEP70, SLC27A2, B3GNT1, S100A7, LMNB1, SLC39A8, ALDH5A1, CETN2, RRM2, PDE4B, KIF20A, RNASE2, CYP26A1, SET, GYPC, RMND1, COL4A5, TIA1, PRPF4, NEBL, ESD,
SERBP1, NPR3, XPO7, ABHD10, NUCKS1, CAND1, SERPINA3, ACSM3, RBMX, SELL, HBB, SORL1, OIP5, HMMR, CCNB1IP1, DHRS3, ACOX2, BIRC5, DHTKD1, KCNN2, KLHL23, CAPZB, GINS1, TARBP1, UNC13B,
ASF1B, NRN1, INSIG1, CSTA, SFTPD, RAB25, EPAS1, ITPR1, KIF15, TAF9B, MKI67, GDI2, UQCRC2, DLST, SMC2, ALDOC, PCSK1, DDR2, MNDA, SFRP1, AMACR, TSPAN6, RARRES1, RHOA, MAP2K6,
TUBB2A, TDP1, EXOC5, CLDND1, DHFR, GLUL, BCLAF1, SVIL, EIF4B, RCN2, MFSD6, NTS, RNF130, CYP2B6, GATM, ASH2L, ESRP1, BRCA1, NEIL3, CYP39A1, ZMYM3, PSIP1, MPO, ATG5, CNOT8,
S100A9, IMPDH2, NUDT21, SNX10, POLE2, ANKS1B, STOM, TPX2, VANGL1, CCT4, LBR, CPOX, ATAD2, LAPTM5, SH3YL1, GEMIN2, RHOB, ACTB, XRCC5, SCGB1A1, FMO5, MSMO1, NKX2-1, SCAMP1, DTWD1,
ANOS1, ASF1A, KIF1B, CACNA2D2, GNAQ, TRMT2B, MAL, PUM2, ITGB3, FIRRM, SLC22A4, SLC4A4, CDCA3, MTHFD1, E2F8, ARHGAP15, WWOX, CAPRIN1, GCA, BPHL, ST3GAL6, NME4, LAPTM4B, PLN, SLC7A7,
PAH, ASPM, CDC42, JPT2, PADI2, KYNU, MPZL2, KIF11, PRUNE2, CCNB2, TMX1, CCKBR, CUL4B, SEPHS1, LTBP1, FTO, SFTPA2, FGFR3, NEK2, DEK, MMP12, BUB1, ZBED8, STMN1, TUBA1A,
RLIG1, DCXR, FGF13, CEACAM6, RAD54B, CASC3, ANG, UGT2B28, MYO5C, RRAGA, TGFBR2, PRKCA, APLP2, LRIG1, TFDP1, RMI1, DPYD, ID3, SPC25, KRCC1, MAP3K5, HNRNPA3, ATP2C2, LAMP3, ALDH6A1,
DUT, SERPINB3, MS4A3, EXO1, LIG1, TREM1, SERPINB4, MBOAT2, SLC4A1, IMPA2, KIF5C, ALDH3A1, ERLIN2, PRPF19, MRPL36, SLC2A4RG, TRMT5, HMGB1, HNRNPC, SLC37A4, PLPBP, PRKAG1, RNF167, PLP1, GSTA4

Decreased expression (248):
CHAC1, IFI27, SPINK1, IFI6, ASS1, MX1, ISG15, G0S2, RND3, PLAAT3, HSPA1A, CRYAB, IRF7, HMOX1, SCGB2A2, PLK2, DUSP5, H2BC12, IFIT1, MIR22HG, IER5, SLC38A1, CXCL14, GAS6, AMIGO2,
GADD45A, AMOTL2, MVP, COMP, POU2AF1, AKR1C2, IFI44L, PARP12, MXRA5, KRT14, CLEC3B, RTN2, ATF3, SNAI2, IFIT3, MX2, ECM1, SERPING1, TAP1, CXCL13, SCGB1D2, ASNS, MFAP5, TIMM22, LMNA,
LGALS3BP, FHL2, HSD17B2, CDKN1A, COL14A1, LGALS4, IFI44, KRT17, SOX9, AKR1B1, STC2, ADIPOQ, MYBPC1, THBS4, PTN, MGLL, PEG10, H2AC6, TUFT1, POLR2D, RBM47, CCN2, HTRA1, H2BC5, LAMA2,
CKM, DCN, LGALS3, AKAP8, IFI35, C1S, TAX1BP3, PRSS23, CCNG2, TAGLN, COL16A1, LIF, CCL20, RPS27L, TXLNA, FST, AKR1C1, RRAGC, XAF1, SLC30A1, GNG11, TNIP1, UCP2, SKIC2, INHBB,
SMAD7, GAREM1, HSPB8, BMP2, TNFRSF10B, LRPAP1, TM4SF4, GPX3, FABP4, IGF1, GBA1LP, AMDHD2, GCNT3, ADIRF, NEAT1, ANGPTL2, ACTC1, MT1X, DKK1, UPP1, PCOLCE, CLTB, TM4SF1, SPON2, CIDEC,
RAMP1, CFD, CXCL8, MET, DNAJB2, SLC2A6, EPHA2, CTSA, FADS3, EMP1, ELN, KLHL41, KLK11, SOWAHC, FTH1, DYNLL1, SLC20A1, PTK2B, INPP4B, CRISPLD2, WDR45, TUBA4A, PDGFA, RAB9A, GLA,
NRCAM, IGF1R, PLIN1, IRF9, PXDC1, TP53BP2, PDE4DIP, ZNF91, IL32, LCP1, MYC, KRT7, PDGFRB, COL15A1, COL6A3, KRT23, CTSD, FBLN2, MMP19, RHOD, RARRES2, SUPV3L1, PLAAT4, TRIM8, CASP10,
TNNC2, TSC22D2, STAT1, CEBPB, ADAMTS5, CHIC2, FKBP9, OAS1, HLA-C, CFB, FSTL1, TSPAN8, FKBP11, LY6E, CYB5R1, DDAH1, PMAIP1, MYL1, HIP1R, DDIT3, MICALL2, TNNT1, TNNI2, SLN, LAMB3,
SGCE, OASL, KLK5, TTC39A, TIMP1, FBLN1, PFDN4, RSAD2, ZMAT3, RGS16, HOMER1, TRIM22, NT5E, SCAF4, H1-2, CCND3, REXO2, NFATC3, MAFB, CLIC5, MFAP4, TNFAIP6, GBP2, LYPD1, KLK10,
ANKRD11, TNFRSF25, LAMB1, N4BP1, MYL11, VNN1, SQSTM1, PLXNB2, MXRA7, PRSS3, COX7A1, ANXA4, TIMP3, TIPARP, IFRD1, VPS37B, PLK3, VAMP1, BRD4, PHLDA3, STAB1, THBS2, DHRS2

Set: MS4A7
membrane-spanning 4-domains, subfamily A, member 7. This gene encodes a member of the membrane-spanning 4A gene family, members of which are characterized by common structural features and similar intron/exon splice boundaries and display unique expression patterns in hematopoietic cells and nonlymphoid tissues. This family member is associated with mature cellular function in the monocytic lineage, and it may be a component of a receptor complex involved in signal transduction. This gene is localized to 11q12, in a cluster of other family members. At least four alternatively spliced transcript variants encoding two distinct isoforms have been observed. [provided by RefSeq, Jul 2008] (NCBI Entrez Gene Database, 58475)
Link: https://ncbi.nlm.nih.gov/gene/58475
